Organism: Homo sapiens
Source: Enrichr library Sciplex Drug Perturbation Signatures 2025
Set type: genes differentially expressed after treatment with a drug or compound
Resource: https://jaspar.elixir.no/

Up-regulated or higher (499):
TNRC6B, SNX13, CLSTN1, ST8SIA6, HMBOX1, ATXN7, FKBP5, MICU2, GOLM2, PTGES3, KIAA1328, PRKX, ORC3, ELL2, NRCAM, VRK2, TAC4, CORO1C, ATP13A3, STIM1, TANGO2, SLC25A33, ZBTB7A, CERCAM, LIN9,
MTHFR, ERI1, LRRC20, TMEM182, SNRPD3, TSPAN5, PSMD11, ATP11C, PALS2, SLC25A37, MBNL1, ABI2, GPC5, ATF7IP, TRNT1, SLCO2B1, TMCO1, PPM1E, MAN1A1, PTDSS1, RNF149, TBC1D5, PLEKHA5, RUNX1, CD2AP,
SBNO1, WDR59, SMURF2, SRSF4, TANC2, SYTL2, RAB10, SUPT3H, IGF1, PAFAH1B1, CNOT4, EXOC4, CR1L, FAM13A, PTH2R, CABIN1, RABGAP1L, AUNIP, CMSS1, TSEN2, MED13L, SMCHD1, WDR26, CCT7, TANK,
LRP8, MAP3K2, RGS20, SLC22A4, UBE2K, SPTLC2, MRTFA, SRPK1, AIG1, DOT1L, FNDC3B, NIPAL3, SLC25A44, CNST, OLA1, MAP4K3, TMEM164, STK39, NPEPPS, PPM1F, CENPP, TM2D1, SAP130, FOXO3, DGKZ,
MSH2, ASH1L, TRPM7, LRPPRC, SYNRG, DPY19L3, AHCYL2, FAM168A, SLC12A2, TARBP1, CTTN, CASS4, LSM12, CBFB, RBM5, CDCP1, FGGY, PRPF3, ZNF277, CAND1, MYO1D, DLG1, RC3H2, GABRG3, CCNY,
DYM, CBLL1, RAD18, CUL2, PHLPP2, FBXO11, ZFR, FOXK2, CHCHD3, RBL2, CD44, CLASP2, ATAD2, PPP6R3, IST1, ADNP, ROCK1, DTNBP1, TCF12, PLEKHM2, ANAPC5, NRF1, NOP58, LRP10, SIK2,
SNX29, DNAJC5, RNF111, CMIP, TBK1, MED23, SRRM1, USP48, RPL21, KIF13A, CDC73, CRTC3, XPO7, IBTK, MANBA, TTC28, DLG5, RABEP1, SUCLG2, CCDC82, FBXO17, ODR4, SOX5, WRN, IL6ST,
IPO11, USP34, COG5, QPCTL, ACBD3, CEP128, TFB2M, USO1, IGF2BP2, NCOA6, WDR70, R3HDM1, RAB3GAP2, ATP11B, EIF2B3, TULP4, HOMER2, ZFAND3, ITSN2, EXOC6B, PSMD14, MTDH, IMMP2L, CEP290, KPNB1,
EXOC2, RNF217, SKA2, TAPBP, AGO3, TNFRSF1B, MYH9, YLPM1, GDI2, PDE4D, ANKRD27, FAM117A, CCDC91, ATXN7L1, RBM20, WT1, THRB, RORA, GTF3C4, DNAJA3, GNAQ, INTS10, SORCS1, GATAD2B, CREBBP,
MAML2, ZNF592, DCAF6, SNF8, ARHGAP42, SMOC2, NSD2, SLC25A12, COMMD10, RSRP1, PMEPA1, NPM1, FUCA2, QKI, SULF2, SINHCAF, RAB6A, DIS3L2, PDE4A, CLEC16A, B4GALT1, EFL1, TEAD4, HNRNPR, ANXA2,
GGCX, ENOX2, HMOX2, ZGRF1, PRKACB, PRRC2C, NLRP1, MTPN, HPCAL1, ATP9B, NUMA1, ATF6, CSNK1A1, GALNT11, BUB1, CCDC138, CUL5, HMGN1, HBG1, KIF13B, CAPRIN1, TNIK, HIBADH, IP6K1, ARMC8,
HSPG2, MPHOSPH9, IMMT, DPY19L1, NDUFV3, MDC1, NDUFAB1, NF1, LIMA1, PTP4A2, DGKH, UIMC1, HIVEP1, MED15, ADD3, HOOK2, KDM2B, CUX1, DGCR8, BRCC3, PHACTR1, PTK2B, VPS8, DLGAP4, ACER3,
KMT5A, RPS6, FAM222B, STIL, KLHL18, GNGT1, RPL13A, JMJD1C, CISD2, UBE2G1, METTL15, PEX6, MAPK1, RBBP5, ASXL2, DYRK1A, GLG1, R3HDM2, UTP14A, AFG2A, COPB1, SLC29A2, PBRM1, LUC7L, ENKUR,
ALS2, UBR3, SPRED2, TBC1D31, CADM2, SZRD1, CALB1, ZEB2, MYCBP2, SLC30A9, JUN, CMTR1, PLOD3, WAPL, NSUN6, EML2, KDM6A, EIF3B, USP49, GOLGA4, CAMTA1, METAP2, ENOSF1, ACACA, SMC1A,
ABO, TFG, PKP4, ARFGEF1, ATP6V0A1, NUDT4, SLC25A21, DNAJC6, NPLOC4, GNB1, GALNT15, COA1, ARHGAP24, AAMDC, FHIT, SEC31A, BRWD1, RPL27, SRPK2, IKBIP, ZKSCAN1, KDM5B, CALN1, FUS, UBAP1,
TRPS1, ILRUN, PEAK1, MRPL48, ADAMTS3, NGLY1, SYNCRIP, NCOA1, ATG7, WWOX, RRBP1, RNF215, YIPF1, UTRN, TAF12, MYO9B, SEC24B, CDK8, NADK, NETO2, HMMR, OSBPL3, LDLR, ATP1B3, ZDHHC14,
SSX2IP, RNF216, EIF4G3, RGS10, THAP7, PDZD8, PEX14, MIGA1, TUSC3, ITGA5, TRIM33, OSBPL5, CA8, KIF21A, RPS6KC1, SEC63, GULP1, ROCK2, ZNF609, LARP1B, SNX9, HBZ, RALA, GRB2, CFDP1,
PPP2R5C, ZNF281, SMG6, MAP3K20, SYNGAP1, GPATCH8, CDC27, EEA1, MRPS25, STRBP, PSMD4, NUP214, ATP6V1A, NOL10, KDM4C, E2F3, PPP1R12B, BCL2L13, BTBD7, CCM2, TSPAN14, VWDE, RAB27B, POM121, CREB1,
HEXA, MLXIP, ABCA7, KPNA6, SLC2A13, RHAG, MAU2, PTPRA, TMEM161B, MAPK8, PPP2R2A, PRKAR1B, NPAT, PDS5A, MCM6, OSBPL9, BABAM2, SMURF1, LETM1, ATP6V0E1, PDCD6IP, DOCK9, SPG7, EXOSC10, CSPP1,
ARHGAP6, GOSR1, AK1, PKIB, ELOVL6, ZCCHC7, PKN3, TTC17, RAB27A, LMBRD1, NCAPD2, CAMKMT, NUDT3, EPB41, SCFD2, LIMD1, HS2ST1, DIAPH3, CHD1, GATA3, BCAS3, TRAP1, NEMF, CPQ

Down-regulated or lower (498):
NMU, L2HGDH, DENND4A, PRKDC, UBB, RERE, HNRNPU, RCOR1, TTC3, UGP2, SENP6, KRT8, UBR4, PFDN1, STXBP5, NDRG1, STAU1, SCARB1, ELOVL5, FXR1, N4BP2L2, UBE4A, KDM1A, TFDP2, RPL30,
CREB3L2, KIF2A, GLUL, AOPEP, LIMS1, HERC1, PPIP5K2, DOCK8, SNX3, PCNX4, PLA2G12A, ST3GAL3, PTK2, SNX14, LSG1, TSLIG1, UBE3D, NCOA4, SYCP2L, HUWE1, AFTPH, MYLIP, NSD1, PTPRJ, ST6GAL1,
BRI3BP, SOX6, WASF2, UQCC1, NDC1, PI4KA, ADARB1, KCNQ5, MTCL1, RHOA, STIP1, XYLB, MYEOV, EXOC6, YES1, TIMM23, POTEF, BRIP1, MARK3, CENPN, TACC1, SORBS1, ENO1, DENND5A, TPM4,
COX8A, FDFT1, SLC25A36, SCFD1, TAGLN2, SIN3A, RPRD2, FTL, EFTUD2, VKORC1L1, CDK13, SRSF11, THEM4, ACTR2, RICTOR, CPEB4, CPSF2, PICALM, TRAK1, SLC7A6, CCDC57, SSH2, MICAL2, ZNF562, ERO1A,
IREB2, NIPA1, REPS1, CHD8, RPL23A, USP14, FAT1, PPP1CA, TMPO, LARS2, ZNF175, WSB1, TGOLN2, GCC2, MAP4, LRRFIP2, NBEAL1, INO80, SUSD6, ANLN, THOC2, TNPO3, ZNF644, TRMT10B, LRRC8B,
NFATC3, INSIG1, SET, VIM, HIPK2, ESYT2, EIF4G1, TPP2, TLK1, TPI1, UBA2, THOC1, CELF1, TNRC18, ACAP2, SNRPB, CDK6, GFOD1, PPIG, FANCC, MDM4, GNPDA1, SLC1A5, DTL, TGFBR1,
CARM1, PRPF40A, SMYD3, HIC2, CARD11, NEDD4, SDHB, CHST11, G3BP1, GOT2, SCAF1, WASHC5, TRIM24, TESK2, DNM1, SMAD5, ZMYND8, CTBP2, PHB2, REST, SUMF1, INPP5B, BRAF, RCSD1, DAXX,
ARHGAP18, MCAM, VMP1, RPLP0, TSC22D2, RPS5, ADGRB3, LDHA, EIF3I, LRP12, NMT1, HMGCR, FNBP1, FAM193A, ECE1, GART, UBXN7, CCT4, RSF1, CNOT1, PKM, UBE4B, PUS7, GLYR1, MGAT5,
MPZL1, CCAR1, ZMYM4, EIF4E, GALNT2, NAA50, UQCRH, MACO1, RPS17, ISG20L2, UBE2E3, PHC3, CRPPA, MCCC1, ANKMY2, TOX4, SATB2, AKIRIN1, SPTBN1, SQLE, ATF5, NT5DC3, ZC3H4, AGPS, GSR,
CSNK2A2, ARL8B, RNF169, TET3, ZNF496, FNBP4, MVD, BCAP31, SCAF4, PRRC2B, CAPNS1, STAT5B, SEPTIN11, SLC35F5, RPS2, NIBAN1, MAPKAP1, ANKRD11, RBBP4, SFPQ, PRPF8, RSRC1, PTBP1, CLIP2, RPS18,
LOC112694756, ANXA1, PLAGL1, P4HA1, SAFB, BAZ1B, RLF, SSBP3, SIPA1L1, PIP5K1C, ADGRV1, KLHDC10, GAPDH, CDK12, GRB10, RILPL1, MED27, GSK3B, FBXL13, PCSK7, HSP90B1, UPF2, CALU, TRAPPC8, TUFM,
HMGA1, SMAP2, ZNHIT6, HSP90AB1, GATA2, OTUD5, NDFIP1, ZBTB11, MZT2A, BCL2L1, XRCC5, TXK, GNAI3, RPL5, EIF4G2, ACAD10, HSP90AA1, RBM3, CHCHD2, CBFA2T3, SEMA3A, CSDE1, CCDC88A, RBM15, PELI1,
ACSL3, PPA2, TFRC, KPNA3, ING3, RPL29, PTBP3, GLB1, STAG2, SCAND3, CCNI, ANTXR2, USP33, DENND4C, PDIA6, FAF2, PRKCB, DAPK1, LMNB2, MRPS18B, KAZN, BMAL2, ZSCAN5A, UBAC2, UBXN4,
SEMA4B, CALR, SCN9A, MOSMO, ENPP3, ABL2, NDUFV1, VCL, BCAT1, RAPGEF1, BCOR, P4HB, DENND1A, RTN4, GOLGA2, EIF1, GAPVD1, ACSS2, AFF4, HSPA5, LRP6, EGLN1, PABPC1, AKAP8, XPO4,
CHML, DNAAF9, PTPN7, THADA, SLC17A5, DRC8, MBNL2, UBN2, SLTM, KIAA0586, MTCH2, RPS8, NUFIP2, SNX4, SLC38A10, SH3GL1, LIN54, FUBP1, MYL6, CREB5, HDAC1, EIF2AK1, STXBP3, APLP2, BIRC6,
IARS1, NSMCE2, AHCYL1, MARCHF6, SLC7A11, INVS, KDM5A, NCOA2, DDIT4, XPC, MKLN1, PA2G4, CMTM4, BST2, DAAM1, ARHGAP21, MMS22L, PPP1R12A, RHOH, GPD2, DDOST, CLASRP, ASPH, SPIDR, ZFYVE27,
FOXK1, SMARCA2, LMBR1, CPED1, SCD, NDUFB9, TPR, CAMK2G, FKRP, IQGAP1, BPTF, OSBPL2, BAG6, ANKRD17, BLTP1, YARS1, RHOBTB3, KRI1, HOMER1, FLNA, FRYL, BSG, ABL1, RPN1, COMT,
SNX6, ZNF106, EIF2S3, XPOT, CMC4, HOOK3, SPOP, IGF2BP1, AFDN, TNFRSF8, DUT, SETD2, HDGF, RPSA, HNRNPAB, VPS13B, PALB2, TOP2A, PFN1, CLYBL, SQSTM1, PSME4, KCTD20, KCTD11, PGK1,
NLN, NIPBL, NCBP1, RACK1, TTC7B, PDE3B, OGA, HELLS, RNASE1, NAP1L1, PLCB1, TUBA1B, MAP1B, CNTNAP2, ZBTB20, UPF3B, TENM1, MKI67, PNPT1, LIN28B, KDM2A, PDZD2, SLC6A6, ATF7IP2, COLGALT2,
CWF19L2, JUND, ALDH1A2, MED13, UBTF, CEP85L, HNRNPH1, EXT1, WDR27, RRP1B, CEP170, SLC38A1, FAM120A, SIK3, METTL8, EEF1D, MTHFD1L, LYRM7, CARS1, DIDO1, SEPTIN9, MON2, CLPTM1

Set: K562 A-366 100NM 24H
